Organism: Homo sapiens
Source: Enrichr library LINCS L1000 Chem Pert
Set type: genes differentially expressed after treatment with a drug or compound
Resource: https://clue.io/

Up-regulated or higher (50):
- CST6 (cystatin E/M)
- NEAT1 (nuclear paraspeckle assembly transcript 1)
- TNNT1 (troponin T1, slow skeletal type)
- SCPEP1 (serine carboxypeptidase 1)
- TP63 (tumor protein p63)
- MFAP3L (microfibril associated protein 3 like)
- SNAP23 (synaptosome associated protein 23)
- PAPSS2 (3'-phosphoadenosine 5'-phosphosulfate synthase 2)
- GPRC5B (G protein-coupled receptor class C group 5 member B)
- HMOX1 (heme oxygenase 1)
- SEL1L3 (SEL1L family member 3)
- H2BC8 (H2B clustered histone 8)
- ACKR3 (atypical chemokine receptor 3)
- NUPR1 (nuclear protein 1, transcriptional regulator)
- FGFR3 (fibroblast growth factor receptor 3)
- BCL6 (BCL6 transcription repressor)
- PSAT1 (phosphoserine aminotransferase 1)
- SLC7A11 (solute carrier family 7 member 11)
- DEFB1 (defensin beta 1)
- CBLB (Cbl proto-oncogene B)
- PLCB1 (phospholipase C beta 1)
- TTN (titin)
- GLUL (glutamate-ammonia ligase)
- ASNS (asparagine synthetase (glutamine-hydrolyzing))
- ADD3 (adducin 3)
- TSC22D3 (TSC22 domain family member 3)
- PHGDH (phosphoglycerate dehydrogenase)
- XBP1 (X-box binding protein 1)
- CHAC1 (ChaC glutathione specific gamma-glutamylcyclotransferase 1)
- LY6D (lymphocyte antigen 6 family member D)
- KRT15 (keratin 15)
- CARS1 (cysteinyl-tRNA synthetase 1)
- JUP (junction plakoglobin)
- SULF1 (sulfatase 1)
- HERPUD1 (homocysteine inducible ER protein with ubiquitin like domain 1)
- PPP1R3C (protein phosphatase 1 regulatory subunit 3C)
- KRT19 (keratin 19)
- ISYNA1 (inositol-3-phosphate synthase 1)
- LBH (LBH regulator of Wnt signaling pathway)
- NEB (nebulin)
- PPL (periplakin)
- GARS1 (glycyl-tRNA synthetase 1)
- ID2 (inhibitor of DNA binding 2)
- PCK2 (phosphoenolpyruvate carboxykinase 2, mitochondrial)
- TXNIP (thioredoxin interacting protein)
- GATA3 (GATA binding protein 3)
- GULP1 (GULP PTB domain containing engulfment adaptor 1)
- TNNC1 (troponin C1, slow skeletal and cardiac type)
- TMEM45A (transmembrane protein 45A)
- HPGD (15-hydroxyprostaglandin dehydrogenase)

Down-regulated or lower (97):
- ADORA2B (adenosine A2b receptor)
- ADRB2 (adrenoceptor beta 2)
- ALDH1A3 (aldehyde dehydrogenase 1 family member A3)
- AMD1 (adenosylmethionine decarboxylase 1)
- AREG (amphiregulin)
- ARHGEF2 (Rho/Rac guanine nucleotide exchange factor 2)
- ATP6V1D (ATPase H+ transporting V1 subunit D)
- CAMK2N1 (calcium/calmodulin dependent protein kinase II inhibitor 1)
- CCL20 (C-C motif chemokine ligand 20)
- CCL8 (C-C motif chemokine ligand 8)
- CCN2 (cellular communication network factor 2)
- CCND1 (cyclin D1)
- CCND2 (cyclin D2)
- CD24 (CD24 molecule)
- CXCL1 (C-X-C motif chemokine ligand 1)
- CXCL10 (C-X-C motif chemokine ligand 10)
- CXCL11 (C-X-C motif chemokine ligand 11)
- CXCL8 (C-X-C motif chemokine ligand 8)
- CYTH1 (cytohesin 1)
- DCLK1 (doublecortin like kinase 1)
- DUSP4 (dual specificity phosphatase 4)
- DUSP5 (dual specificity phosphatase 5)
- DUSP6 (dual specificity phosphatase 6)
- EGR1 (early growth response 1)
- EGR3 (early growth response 3)
- ELK3 (ETS transcription factor ELK3)
- EMP1 (epithelial membrane protein 1)
- ENC1 (ectodermal-neural cortex 1)
- EREG (epiregulin)
- F3 (coagulation factor III, tissue factor)
- FGFBP1 (fibroblast growth factor binding protein 1)
- FHL2 (four and a half LIM domains 2)
- FN1 (fibronectin 1)
- FOSB (FosB proto-oncogene, AP-1 transcription factor subunit)
- FOSL1 (FOS like 1, AP-1 transcription factor subunit)
- G0S2 (G0/G1 switch 2)
- GAL (galanin and GMAP prepropeptide)
- GEM (GTP binding protein overexpressed in skeletal muscle)
- HBEGF (heparin binding EGF like growth factor)
- HES1 (hes family bHLH transcription factor 1)
- HMGA2 (high mobility group AT-hook 2)
- HOXA10 (homeobox A10)
- IER2 (immediate early response 2)
- IER3 (immediate early response 3)
- IFI44 (interferon induced protein 44)
- IFI44L (interferon induced protein 44 like)
- IL1B (interleukin 1 beta)
- KCNJ15 (potassium inwardly rectifying channel subfamily J member 15)
- LIF (LIF interleukin 6 family cytokine)
- LRIG1 (leucine rich repeats and immunoglobulin like domains 1)
- MAFF (MAF bZIP transcription factor F)
- MAP1B (microtubule associated protein 1B)
- MAP7 (microtubule associated protein 7)
- MGLL (monoglyceride lipase)
- MIR22HG (MIR22 host gene)
- MT1E (metallothionein 1E)
- MYC (MYC proto-oncogene, bHLH transcription factor)
- NETO2 (neuropilin and tolloid like 2)
- NFIB (nuclear factor I B)
- NOP16 (NOP16 nucleolar protein)
- NR4A3 (nuclear receptor subfamily 4 group A member 3)
- NRIP1 (nuclear receptor interacting protein 1)
- PDGFA (platelet derived growth factor subunit A)
- PHLDA1 (pleckstrin homology like domain family A member 1)
- PHLDA2 (pleckstrin homology like domain family A member 2)
- POSTN (periostin)
- PPIF (peptidylprolyl isomerase F)
- PTGER4 (prostaglandin E receptor 4)
- PTPRN2 (protein tyrosine phosphatase receptor type N2)
- PTX3 (pentraxin 3)
- QDPR (quinoid dihydropteridine reductase)
- SATB2 (SATB homeobox 2)
- SLC20A1 (solute carrier family 20 member 1)
- SLC39A8 (solute carrier family 39 member 8)
- SLC6A15 (solute carrier family 6 member 15)
- SMAD7 (SMAD family member 7)
- SMARCA1 (SNF2 related chromatin remodeling ATPase 1)
- SORL1 (sortilin related receptor 1)
- SOX11 (SRY-box transcription factor 11)
- SOX9 (SRY-box transcription factor 9)
- SPARCL1 (SPARC like 1)
- SPON1 (spondin 1)
- SPRY2 (sprouty RTK signaling antagonist 2)
- SPRY4 (sprouty RTK signaling antagonist 4)
- TGFBR2 (transforming growth factor beta receptor 2)
- THBS1 (thrombospondin 1)
- TICAM1 (TIR domain containing adaptor molecule 1)
- TIPARP (TCDD inducible poly(ADP-ribose) polymerase)
- TMEM158 (transmembrane protein 158)
- TMEM176A (transmembrane protein 176A)
- TMEM176B (transmembrane protein 176B)
- TNC (tenascin C)
- TNFAIP3 (TNF alpha induced protein 3)
- TUBB2A (tubulin beta 2A class IIa)
- UAP1 (UDP-N-acetylglucosamine pyrophosphorylase 1)
- UGCG (UDP-glucose ceramide glucosyltransferase)
- YRDC (yrdC N6-threonylcarbamoyltransferase domain containing)

Set: LJP006 MCF10A 3H-afatinib-10
